# Rhinovirus Tracheal-bronchial GSE61141

Organism: Homo sapiens
Source: Enrichr library RNA-Seq Disease Gene and Drug Signatures from GEO
Set type: genes differentially expressed between conditions of a GEO RNA-seq study
Resource: http://www.ncbi.nlm.nih.gov/geo/

Up-regulated or higher (498):
MX2 IFI44 LBH CIAO2B SEMA7A S100A7 ID1 SP100 PLEC AQP5 SLC15A3 MYH14 TRIM14 CMPK2 PSAP IFNL1 TNFAIP3 GRHL1 ETV7 ABCA1 ACSL1 ZBP1 SHISA5 IGFBP7 PTPRU
HELZ2 RP11-544M22 ATP1B1 TMPRSS2 EVPL IVL LYPD2 PLAU AC009950 MYL6 PLLP PPEF2 ZNFX1 RSAD2 PDZK1IP1 GALNT5 CASZ1 BLOC1S5-TXNDC5 RRAD IFIT2 LMO2 ZFYVE26 VSIR MT2A OVOL1
EHD4 TRIM25 ALDH1A3 AC007325 MOV10 GTPBP1 CSRNP1 ATP12A DDX60L IFIT1 NRSN1 CTSD C4A FLII MAL2 THBS1 GBP5 DTX3L WARS1 GMPR IFI27 TOP1 PRSS22 NT5E ATF3
KRT8 THEMIS2 ACTN1 OGFR PRMT2IP LAMP3 GBP1 SPATS2L TMSB4X PSMB8 PERP DAPK3 TRIB2 RNF213 NTN1 IFI44L ALDOA APOBEC3A NT5C3A RUVBL2 ISY1-RAB43 TAP2 EREG RABGAP1L SAMD9L
CNDP2 ISG15 DNAJC3 CLDN3 ISG20 CYSTM1 CRIP1 APOL2 MXD1 EPPK1 RAB11FIP1 STAT2 HDAC9 JAK2 AGRN ST8SIA4 PLAUR GSN DUOX2 CX3CL1 SLC16A3 RHBDF2 CFAP46 RBMS2 PLEKHG1
UBE2L6 PARP12 OAS3 HSPA1B GBP3 SPMIP6 SP110 PPP1R15A KRT80 IRF1 H2AC18 IFIT5 NUDC MYD88 KRT16 CROCC2 TMEM229B TENT5A HLA-DQB1 MTRNR2L10 C1GALT1 PLSCR1 HLA-F ARHGEF34P S100P
ARHGEF5 MYL12A AC026348 HLA-B MUC21 TDRD7 HERC6 LRRC23 APOBEC3G SLC6A6 POR PMAIP1 STS JUN TOR1B PRDX5 PLEKHA4 ZNF354B PKIG RHOU PLCB2 DUOXA2 SYNE1 CCN1 CFAP144
DNAH1 CMTR1 EIF2AK2 TMEM45B PDXK APOBEC3F BAIAP3 UNC93B1 PSMB10 MACF1 IFIH1 PLAC8 TNFAIP2 MTCO1P12 SCGB1A1 ALPK3 EPS8L1 LTF HSP90B1 KRT7 TNFSF10 KRT17 ST3GAL4 RNF19B HSH2D
NUCB1 GNB4 SPRR2D TMED7 EPSTI1 PLAAT2 PARP14 LLGL2 LOC102723475 ACTG1 C6orf62 ALS2CL ITGA5 HSPA5 S100A8 JUP AP5B1 PARP10 TMPRSS3 SAT1 ANTXR2 PXDN SPTBN1 DDIT3 HLA-DRB5
B3GNT7 CEP170B AL513122 SPRR1A TXNRD2 RPL39 PRAG1 SDCBP MMP9 LAMA5 RNH1 IFI16 IDO1 SPRR2E GPCPD1 TMBIM1 SHFL HNRNPUL2-BSCL2 DNAH2 TNFRSF12A UBC LCN2 TRAFD1 TYMP TRANK1
SUN1 XAF1 TINAGL1 ZC3HAV1 LAMC2 LRP10 SAA1 SCPEP1 RNASE7 FOS APOL6 CD164 CSTB IRF7 CXCL10 ANXA1 CD38 SOCS1 IER2 CAPN2 ST14 NAPA DUSP5 IFITM2 ITGB8
SPRR3 MX1 SLC12A7 PLAAT4 NCCRP1 SLC2A1 KRT6B OAS1 LMNA SLC6A14 MMP10 LGALS9 ANXA3 PFKP OAS2 GCNT3 PLEKHA7 CIMAP1B KIAA0513 DNAH3 ADA2 C1orf116 ARHGAP27 UPK3BL1 C4B
SOX9 TRIM22 KRT23 CARD11 SDC1 PTTG1IP IFITM1 TLR3 CXCL1 IDH2 DNAH9 LITAF CDC50A TRIM69 SERPINE1 PTK2B KIF13B FTL GNB2 PRSS27 TRIM5 BATF2 CDKN1A AIDA APOL1
RIGI NECTIN4 TAP1 SECTM1 C3 LAMB3 REC8 ACTN4 NUB1 IFITM3 S100A9 CEL IRF9 NADK ARAP2 OASL CLDN4 CAPS DLEC1 NLRC5 CLIC5 LAMA3 ZFP36 MTRNR2L4 CTSS
MSMB CIB1 HERPUD1 SPRR2A ALOX15 PGAM1 VAV1 ABAT DRC1 PGK1 EZR GGT6 PPIB MYO5B MDM2 CHMP1A ITGA3 MSLN CNP RPLP1 GDF15 CEACAM1 FN1 SLC25A28 LRWD1
IFI35 TRIM16 IL1RN TREX1 ADGRF1 SAMD9 PARP9 SGSM3 PPL CD63 SPNS2 RP11-468E2 SCD DNAI2 F3 FXYD5 ANKFY1 ABHD11 PPM1K CRYBG2 CCL5 CLIC6 NUPR1 SAA2 SDCBP2
HERC5 FASN LIFR ENO2 DUSP1 PCBP1 CEACAM7 STX11 SIDT1 SLC75A1 NIBAN2 PPP6R1 PIK3AP1 SLC3A2 SLFN5 HLA-E ICAM1 CTD-2207O23 RNASE1 LAP3 IFIT3 SLC2A12 IFI6 CD82 NWD1
DDX60 PML HLA-A ELF3 RHOF PLCG2 IFT172 NOMO2 COPE SERF2 TMEM62 ALDH3B1 CALR TMSB10 ATP2C2 RNF114 GBP2 DYNLT1 NECTIN2 SCGB3A1 SERINC2 TICAM1 IFNL2 MISP ADAR
RHCG MPRIP TRIM21 STAT1 DHX58 EMP1 DNAJA1 KLK10 GPX1 SCEL DUSP4 CD68 S100A6 CH507-42P11 FBXW5 PNPT1 C19orf33 CFAP74 SPINT2 TCIRG1 TOGARAM2 TGM2 KRT18 USP18 CYBA
METRNL STARD4 XRN1 STUM ZFHX3 OPTN FCGBP ORAI2 PSENEN SERPINB1 IFI30 CDC42EP1 MTND1P23 ANXA11 CXCL5 FYTTD1 XDH SERPINB2 CXCL8 GBP4 HK2 ALPL TNFSF13

Down-regulated or lower (497):
TPP1, CST3, COL17A1, EGFR, GM2A, CIMIP1, EIF4B, HNRNPU, TNRC6B, ELK4, CXCL17, MTRNR2L11, BRD2, MUC1, RPL15, MLF2, ARPC2, MFSD6, KIAA1671, MUC20P1, RPRD2, PI3, AC004057, MT-ND5, CDK12,
CYP2S1, MAP1A, NDRG1, ITGA2, SETD5, YBX1, DAG1, CFAP276, PTPN18, RPS4X, GOLM2, SH3BGRL3, ERBB3, CD44, TSPAN14, FAM216B, KPNA4, HELZ, MTUS1, IGFBP5, SERTAD2, NECTIN1, ARF3, SRSF2, CSNK2B,
EIF3C, CAST, LAPTM4A, STAT3, PFN2, CAPN1, TMEM131, LGALS3BP, KMT2E, MT-CO3, BCL6, ENSA, BRD4, TP53I11, PTP4A2, NFE2L1, PAFAH1B2, MT-ND6, ADGRG1, HNRNPC, G3BP1, RPL4, RPL5, PKM, ATP2A2,
RPS17, MTATP6P1, KTN1, GPBP1L1, CYP2B7P, YWHAB, TCN1, MYOF, MAZ, AHR, ZDHHC20, TP63, BPIFA1, DST, NF1, RPS3, GOLM1, MT-ND1, TTC3, DDX17, TAPBP, ATP10B, IQGAP1, RUNX1, CANX,
P4HB, CNOT1, RPL3, UBB, IFNGR1, MT-ND4L, RBMX, GAPDH, DHCR24, PRRC2B, ALDH3A1, DAZAP2, RPL26, TMED10, REL, RFX7, KIF1C, CLINT1, SREBF2, HNRNPUL1, TANC2, CEACAM5, TXNIP, SERPINB4, NFIC,
PLP2, RDH10, TMEM63B, HSPB1, NUFIP2, APP, PRRC2A, APLP2, ARID1A, OST4, NHERF1, DNALI1, SMG7, KLF3, RPS6, CAPN5, AP000769, SLC22A23, EXPH5, HMGB1, STEAP4, MPZL2, APEX1, SLK, BPIFB1,
ARPP19, TGOLN2, ARHGAP32, YWHAZ, CCDC17, ZC3H11A, DDR1, CDH1, PIAS1, GNAS, MSI2, RAB5B, EIF4EBP2, EIF5A, KLF5, EML4, TECR, ILF3, UBA1, PARM1, PFN1, REEP3, MT-ND2, CCNI, EPHX1,
GATAD2B, SCNN1A, ARIH1, ADIPOR1, RNF167, AQP3, LRRFIP1, ACKR3, SNX3, KDM5B, MANSC1, SPEN, RP11-777B9, EFCAB14, RSPH4A, ACTR3, USF3, ALCAM, AC069513, DNAL1, ALDH1A1, QRICH1, ARCN1, SPRR1B, CPD,
ZNF609, MDK, MUC5B, ELL2, TACSTD2, FOXN3, NHSL3, SLC7A5, MUC16, CDH3, NUCLEOLIN, NDRG2, CMIP, RCC2, MVP, EIF4G1, EEF1G, B4GALT1, BCAM, TPM4, MUC5AC, BHLHE40, CBX5, BAG3, NCSTN,
PIGR, KRT6A, AFF1, RPL28, KRT15, MUC4, CS, TAB2, NCOA4, UPK1B, POLR2A, TULP3, FAT2, PIGT, ANXA2, PABPC1, ABO, MIA2, UBE2V1, CAPRIN1, LDHA, WNK1, EIF2AK1, OMG, CD55,
ZNF664, ATXN3, UBXN4, PDIA3, PRPF8, CLDN7, TP53INP2, GORASP2, EIF3A, FOXJ1, EHF, HSPA8, RPL8, SSR1, ANXA8, PTHLH, SEC31A, TUBB, MT-ND4, ENAH, SLC4A11, IGFBP3, TJP1, CHST9, ZDHHC3,
PHC3, ATF7IP, GABRE, GLUL, TMOD3, XBP1, EPAS1, PCSK5, GNE, C6orf89, CSDE1, ST6GAL1, ITM2B, PICALM, TNS4, AGR2, NUDT3, PROM2, PDCD6IP, KIAA1217, PRRC2C, EPB41L4A, OGDH, SERPINB3, FOSL2,
YWHAE, CD24, MTRNR2L1, SATB1, PTMA, NET1, GANAB, MBD2, PPIA, TMC5, ASH1L, BLTP2, FDFT1, ANTXR1, FTH1, RPL23AP42, TTLL5, UBAP2L, SPINT1, MAVS, MAGED1, EIF4G2, SIN3A, FOXA1, RHOA,
CP, TACC2, ANKRD17, KPNB1, RAC1P2, CLDN1, MT-CO2, PPP6R3, CFL1, DDX39B, CLCA2, RAC1, TUBA1A, DNAJA4, S100A11, CD74, MUC13, PDLIM1, SRD5A3, TUBB4B, DSP, KMT2D, MT-ND3, ZBTB4, TRIM2,
PALMD, DDX3X, SLC38A2, ACTB, HIPK2, RAB6A, SRCAP, B4GALT5, PSME3, MYL12B, MTRNR2L6, CHP1, HIF1A, PAK2, LASP1, MTRNR2L12, TUBA1C, KMT2C, RPS24, CCDC80, ATN1, MT-CO1, CREB3L1, ARID2, TRIP12,
MET, MAPK6, CXCL6, PLEKHS1, NONO, SP1, SFPQ, BCL2L1, YLPM1, PCM1, CLU, CAPNS1, RPL13A, MT-ATP8, HSP90AA1, PTBP3, PRSS23, CDHR3, IDS, DVL3, CFAP126, SACK1H, ATF7, AHNAK, JMJD1C,
LARP1, MGST1, TPT1, GABARAP, TUBA1B, SLC7A1, CDC42, EEF2, ERBB2, MT-CYB, SOD2, WAC, SRRM2, RPS2, CIMAP3, WFDC2, DNAAF1, STAT6, SRRM1, HIPK1, DYNLRB1, PSCA, CALM1, HUWE1, NFE2L2,
ZNF207, ETV6, PROSER1, GNAQ, MUC20, RAB7A, MRTFB, GNB1, RP11-467J12, NSD3, TSPAN3, TRIM29, ERGIC1, WASF2, HDLBP, CREB3L2, ERBIN, RAB36, CALM3, ARHGAP21, KPNA6, STK24, HSP90AB1, CCSER2, CTSB,
CETN2, MSN, ARID5B, PHF3, ATP2B4, ZFP36L1, FAT1, SON, CHD4, PIP4K2C, AP2B1, NUCKS1, TPM3, XRCC5, KRT13, CEACAM6, HIPK3, TMEM123, PLBD2, VMP1, MTND2P28, CDC42BPA, SELENON, TMBIM6, DSC3,
MT-ATP6, KRT14, DDX5, FGFBP1, PITPNA, KRT5, SLC25A23, CTNND1, SLPI, CHD3, LRRK1, ATP1A1, NR2F2, FLOT2, EEF1A1, RBM47, MYADM, RPL12, NCOA6, ST6GALNAC1, CCNK, ITGA6

Study: GSE61141
